# CPC006 TYKNU 6H-emetine dihydrochloride hydrate (74)-0.63

Organism: Homo sapiens
Source: Enrichr library LINCS L1000 Chem Pert
Set type: genes differentially expressed after treatment with a drug or compound
Resource: https://clue.io/

Up-regulated or higher (81):
BABAM2 HACD3 BMP15 KIF20A DSCR4 KRT10 MOG KRT32 ENPP1 KCNQ3 GNL2 GFAP APMAP ARFRP1 UTP14A KCNF1 ARHGAP25 TMEM230 IFNA2 APEH JAG1 BCL2 FOXJ3 ERG28 COPZ2
BLK C11orf71 DDX31 NOX4 CDC14B GUF1 GABRP GUCY1B1 CCDC59 HLA-DRA GUCY1B2 B9D2 ARHGEF6 IGLV1-40 GSTM1 FAM149B1 CEP85 ARMCX6 ARFGEF1 ZC3H7B ACOT9 ABHD2 HDGFL3 ADAM11 AFF1
INTS3 ATP6V1E1 COCH SIRT3 ATP2B3 ADSL HLTF CD6 APOOL GNL3L CLN5 AK2 PRCP ABLIM1 ATP2C2 ATG9A ITGB5 AKAP13 NPRL2 NPM1 CENPN ASMT AKR1C1 CASP1 GRK5
ARHGEF7 HLF PTPRF CREB3L1 FSTL3 CGGBP1

Down-regulated or lower (51):
FCER1G, CETN3, LDHC, CRLF1, NPAS2, CAPN9, GATA2, ECPAS, MLNR, RBKS, CCL5, IL16, PGAM1, GDI2, EPOR, CEP68, KCNQ2, AKR1C3, CDKL3, CDKN1A, MLEC, ITGA6, KDELR2, TAF6, BATF,
MIA2, CLU, ALOX5AP, KIAA0319L, RPA2, ENSA, GPD2, SLC35F2, CYP2E1, RECK, GMNN, ZKSCAN5, ATP1B1, DSG2, MAGI1, CDHR1, PYCR3, PRMT2IP, CENPC, KCNN4, TCEA2, IGHM, PNLIPRP2, GTF3C2, ARID4B,
DNAI2
